MG-132
Homo sapiens, Harmonizome dataset DeepCoverMOA Drug Mechanisms of Action

Link: https://pubchem.ncbi.nlm.nih.gov/compound/462382
Set type: drug perturbation
Association: gene-small molecule associations by differential expression of gene following small molecule perturbation
Measurement: protein expression by mass spectrometry

High expression (100):
ZFAND2A OSGIN1 DDIT4 AZIN1 JUN PLK2 DEDD2 XBP1 SERPINE1 HERPUD1 HKDC1 F10 MIDN NFE2L1 PIM1 IER2 CLU STC2 RND3 SESN2 IFRD1 CREB3L2 MYC DUSP5 BRF2
DNAJB9 ABHD2 MDM2 LAMB3 TNFRSF10D AMOTL2 MORC4 IP6K2 ABHD4 HMOX1 AEN TNFRSF10B AKIRIN2 MARCHF7 CDC6 PCGF1 C4BPA NDFIP1 LRRC58 CDT1 DUSP6 BAG3 SREBF1 MAGEA2 CPA4
TNFSF9 CCNE2 HMGCR F5 SNAI1 OSGIN2 CHRNA5 TRIB1 KLHL21 OSER1 KLF5 PHLDA3 CCND1 TBX3 LAPTM4A ZFAND5 HSPA6 MCL1 TMEM59 PLEKHB2 GEM BLZF1 CCND3 MAGEA12 PER2
CLK1 PTOV1 HSPA1A UPP1 RASSF1 MORF4L2 HAPSTR1 ODC1 ZNF451 CPE ABHD3 SYTL3 LAMC2 HRH1 TUFT1 C5 ZNF430 ZMAT5 ETV5 TUB TNKS AZGP1 TULP3 ZNF3 TMBIM6

Low expression (100):
SDC1 MT2A DERPC PROCR SF1 DNAJC15 COA5 SDHAF3 ERVMER34-1 NOVA2 MBP ACOX1 CCDC170 ONECUT2 PDP2 MTERF3 NCBP2AS2 SPINT1 WWC2 RTN4R HNRNPA1 MDK COX10 TMEM106B GLG1
PDSS1 TACSTD2 B2M ANP32A NMU ERICH5 MSRB2 CHCHD2P9 NDUFA3 DUSP22 LRFN1 CRIP1 PRORP SEMA6B BOK AKAP11 CHST14 PDP1 MAP4K4 EPOP BCKDK CACHD1 MANEA FDX1 PROSER3
NEO1 TIMM8B PUDP ABHD14B C6orf47 GCAT TMSB10 BLOC1S4 SLC25A28 POMGNT1 NDUFB11 OXA1L PAFAH1B2 WIPF3 ZBTB12 PIP4P2 GLRX5 SORL1 RPUSD4 RASGRP2 SEZ6L2 SP100 PTMA GNG5 GOLM1
PNKD BCKDHA CEBPZOS CLDN7 TET3 ISCA1 PTCD2 GPC1 FAM3C H3C1 SDHAF4 ATP5F1D SMIM12 LRP11 MCEE RWDD1 NECTIN3 SEMA4D TIMMDC1 MAN1B1 CLPX PTGR3 ADAM19 ST14 ANP32E
